Organism: Homo sapiens
Source: Harmonizome dataset LINCS L1000 CMAP CRISPR Knockout Consensus Signatures
Set type: gene perturbation
Association: gene-gene associations by differential expression of gene A following perturbation of gene B
Measurement: gene expression by L1000 assay

Increased expression (248):
RPS4Y1 KDM5D EIF1AY AGR2 PMP22 TPSAB1 AKR7A2 DDX3Y COLEC12 NTS SERPINF1 MAGEA3 FGFR3 NID2 HPGD AKR1C3 TNC ITM2A TSPAN4 REG1A FADS1 MAP7 APOD FBLN1 NR2F1
AKR1C2 PLPP3 MAOA MMP1 HEPH GJA1 RAMP1 SLC37A4 RRAGA SCD PTP4A2 RARRES1 LGR4 AGAP1 AKR1C1 REG3A PLCB3 CDH17 PLA2G2A SLC27A2 KANK2 GNA11 AKAP7 COL6A3 SRPX
PIR LPAR1 CDK2AP1 CD320 SATB2 PPARG GPX2 CLCA1 GSTA4 TFPI CCNF SMYD3 SYNM LTBP2 SMTN ABCC4 HMGB3 GNAI1 GGA1 CXCL3 AGTR1 RERE DPYSL2 LGR5 STEAP1
FASN RAPSN PTPRN2 TBC1D16 TBX3 RPS6KA5 MYH11 REG1B EML3 SERPINB6 PRKCB SRC EMP3 GRAMD4 LEPR NUDT11 LTBP1 DHRS11 ANPEP DEGS1 CTSK NOTCH2 RXRA SPRY1 DACH1
USP9Y LAMB1 LAMA4 ARFGAP3 LBR PTGS2 A2M TOX3 CXCL14 CYB5R3 RGS1 CYP26B1 DES FAR2 EPHB2 TTC38 KIAA0930 ADAMDEC1 BMI1 MID1 COL6A2 TYMS ELOVL5 TXLNA MAF
PTPRD ALDH1A2 CHD1L AKR7A3 KRT20 KIF5B FAM30A RELN RPA1 VIL1 THAP12 PRDX4 NEO1 SERPINE2 TIMP3 TMEM47 CCND2 TBC1D12 SPON2 ACADVL PLPP1 CD209 ABCC3 ENPP2 SEPTIN11
SPRY2 FABP1 SUB1 EFNB2 ECI2 CEBPA TGFB1I1 TSPAN8 FOXF1 PDZRN3 IGFBP1 OLFM1 NPY SIGIRR MLEC SIDT2 PDGFRB SREBF1 CHKB KIF20A CEACAM5 POLE2 KIF1B HMG20B ADGRF5
GUCY1B1 PDE4D ADAMTS1 GALNT11 PDGFRA CRYL1 SPRED2 NBL1 DNASE1L3 ADGRL3 MRPS30 SLIT2 GNG12 FAM13A TIMP4 SNRNP70 CKS1B GLOD4 CHEK2 SDC3 PAMR1 POSTN TSPO DGAT1 RSAD1
BCAT2 VCAM1 FCGBP TRPM4 GATA2 NSMF PNISR SNX10 RNF19B SORBS1 AXL CYC1 DEFA5 UGT2B17 CARMIL1 CPM SEPTIN10 SRSF7 ELN ALDH3A2 ANGPT1 HMGCS1 SLC26A2 CIT ACACA
WWTR1 EPHB6 RNASE1 LGALS1 ARL4A LANCL1 ST18 EHD2 TGM2 SLC3A1 ABCG2 DYNLL1 FXYD1 PBX1 MYLK PMEL MICALL2 MACROD1 CYP1B1 PER3 SEMA6A SLC12A7 TIMM22

Decreased expression (250):
XIC, TACSTD2, ANXA1, KRT23, ANXA3, SCGB2A1, CSTA, IFI27, CA2, KLK10, RGCC, CDKN1A, LSM5, ESR1, KRT7, SLPI, ATP6V1D, DEFB1, S100A8, EIF2S3, RFTN1, FOXO1, S100A12, SGK1, MCL1,
LY96, RRS1, MPO, ZBED2, H2AC6, RRAGD, IL32, PSAP, HSPA1A, CD55, DNAJA3, HSPH1, RAB11FIP1, GABRP, PDZK1IP1, FOLR1, MYBL1, TRIM22, KRT14, CNOT4, MKNK2, KRT13, THBS2, PEG10, ABLIM1,
LYZ, SPRR3, RSL1D1, CYP4B1, ZMAT3, ISG20, HBB, PMAIP1, UBE2H, CD79B, ELANE, GALNT3, TNIP1, LTB, CADM1, ALCAM, LINC00623, CRYAB, CDV3, COL11A1, S100A9, ERP44, MAL, MS4A3, IFI16,
SERPINB1, MICB, CDH3, IFIT3, CRABP1, PTHLH, ARHGEF3, TNNC1, FABP4, CLEC2D, GSTP1, IGFBP2, GPRC5A, KLK5, KCNK12, MVP, GALNT6, CD52, ZNF185, PIK3CD, ZNF91, PLAUR, CDK14, SMC1A, LCN2,
CRISP3, CRABP2, RGS13, ZHX2, HSPA5, RUNX1, AMOTL2, TPM4, PRPF4, PPBP, CD22, FRY, HACD1, TPD52L1, TMEM243, BFAR, MAP3K7CL, PPP1R15A, SLC2A5, PRTN3, DHRS2, AMIGO2, SERPINA5, ATP6V1H, EGR1,
BTG2, TGFA, NPIPB3, RHCG, PODXL, ATP6V1G1, ARMCX2, UCP2, SCEL, RASSF2, TNFSF10, RIPOR2, VLDLR, TFPI2, H2BC5, SERPINB8, TEX10, PHLDA1, CLTB, NT5E, MFAP5, DNAJB9, MAP1LC3B, SORL1, SLC31A2,
SP140L, CDC20, MT1E, EVI2A, MOAP1, GYPC, SH3YL1, NIBAN1, CNIH4, GAB2, LAMP3, CCNC, KLK11, BANK1, NOX4, YPEL5, STX7, CHD7, SLC6A14, ZNF107, HBD, GREB1, SERPINA1, PNMA8A, DIO1,
MNDA, OSBPL2, ALOX5AP, RASGRP1, ERGIC2, MED6, RPL36, ARPC3, ZNF430, CTSS, TNFRSF12A, ELF1, BEX4, FAIM, MYH10, TRAPPC2, ARMCX1, SCNN1A, CYB5R2, SLC2A10, SLC4A1, DNTT, SLC39A8, VNN2, PLEKHM1,
CKS2, SAMD9, TIMP2, HACD2, MAGOH, MT1X, TCL1A, MRPL18, MRPL19, ZFAND5, GNA13, RNASE2, LBH, ZNF652, SLC2A1, MOSPD1, TFAP2C, KLK8, POLDIP2, AHSP, KRT15, ECM1, LSM8, OPTN, CD40,
PAWR, NOP16, PTPRE, ZNF395, HSPA6, KLK7, PEA15, OSBPL10, CORO1A, CLIC3, IARS1, POU2AF1, COL10A1, HACD3, EEIG1, RIPK2, PAX5, ACP1, IL1A, TARBP1, FHIT, KLF6, HLA-F, SERPINA3, LTF

Gene list: JSRP1
junctional sarcoplasmic reticulum protein 1. The protein encoded by this gene is involved in excitation-contraction coupling at the sarcoplasmic reticulum. The encoded protein can interact with CACNA1S, CACNB1, and calsequestrin to help regulate calcium influx and efflux in skeletal muscle. [provided by RefSeq, Jul 2012] (NCBI Entrez Gene Database, 126306)
Link: https://ncbi.nlm.nih.gov/gene/126306
